Gene set: LYN
Organism: Homo sapiens
Source: Enrichr library LINCS L1000 CRISPR KO Consensus Sigs
Set type: genes differentially expressed after knockdown, knockout, mutation or overexpression of the named gene
Resource: https://maayanlab.cloud/sigcom-lincs/#/Download

Up-regulated or higher (246):
ADAMDEC1, TACC2, TXLNA, PTN, MLPH, PRG2, FERMT2, SEC24A, MAB21L1, BCL2A1, CD200, RETSAT, ADM, FABP7, SERPINB6, SPRED2, EGR3, ANPEP, SPA17, ADGRE5, FUCA1, ADD3, GAPDH, PLPPR4, GNAI1,
CTNND2, ZEB1, RPA2, KCNJ15, A2M, FAM13A, C3, CD27, BRD8, EPS8, PDIA3, MSRA, SLC1A1, CDKN1A, SLAMF7, SAT1, CCN1, CUTA, KRT14, LGALS1, F2R, TMEM158, KCNN4, CD36, GADD45B,
VWF, PYGB, ADH1C, CHRDL1, RASA1, KRT20, ZNF266, SOX9, SCN3A, COL15A1, FOXF2, EEF2, FBXL12, DAXX, NT5E, RSRP1, SRC, RGCC, AREG, ITPA, TSPAN4, IVNS1ABP, GALC, DYRK3, PRSS21,
TP53I3, GTF2H4, TOX, RBM6, RAB13, PRKACB, SOX10, NRIP1, KIF20A, DIRAS2, SGCB, HES1, MDM2, KDM5B, RNF144A, DLK1, MAP4K4, PLCB3, ACP2, PROM1, GBA3, EMP1, SLAMF1, INPP4B, FCGBP,
PNMA8A, CXCL14, BTBD3, MARCKSL1, HIRA, ST18, NTRK2, MEPCE, MOAP1, CLC, VNN1, TFRC, IFI6, MXRA5, MT1M, FABP4, SRPX, SLC25A6, ISLR, MELK, ZNF211, NQO1, ZNF175, PLAT, PPARG,
NAB1, FAM171A1, TTYH1, ENTPD1, MT1F, IFI27, GAP43, PMP22, EGR1, CHL1, EGR2, ID1, PPOX, NEDD9, ZNF586, IRS2, GPM6B, KCNJ16, SPRY2, GSTZ1, TSC22D1, AKAP12, PNMA1, FZD1, HSPA1A,
BAG6, TFF3, TOX3, CXCL13, PLGRKT, NNMT, PTTG1, POLE2, CES2, IER5, CDH1, MFAP3, ATP9A, PPP1R10, TAF7, DLC1, FTO, ATF3, PCDH9, ITIH5, LPL, CXCL8, RTN1, TIMP3, PDGFC,
GOLIM4, LPAR6, GRAMD2B, TOB2, CILP, SLC30A1, GPR137B, ZIC1, PTPRK, NR2F1, GADD45A, FMO1, TUBB2A, RPP38, TPPP3, NLRP2, CSRP1, KLF6, MEP1A, BIRC2, DLST, CDK11A, GMDS, ASAP2, NID1,
STMN2, NVL, RCAN1, PHF20, C3AR1, HTRA1, TNFSF4, MET, MED17, SLC26A3, HPSE, TCF7L2, ACTA2, MBOAT7, SELENOP, SLC43A3, KRT17, CCN2, GPM6A, TBX2, BAX, BASP1, ABCF1, TFPI, ZFYVE26,
KDM3A, GSDME, MMP11, BRD2, CYTIP, MMP14, INHBB, OLFM4, KYNU, UBE2E3, CCL13, MMP9, TUBB6, MAB21L2, FTH1, CCNL2, CHST2, MX2, CHAC1, MXRA8, NSUN5

Down-regulated or lower (248):
ABHD6, ACAT2, ACOX2, ADGRL2, ADI1, ALB, ALDH1A1, ALDH2, ALDH3A2, ALOX5, ANKRD46, ANXA9, AQP3, ARMC1, ASS1, ATP8B1, AUTS2, AZGP1, BAG3, BGN, BLNK, BMP6, C2CD2, C7, CADPS2,
CALB1, CALR, CAST, CBFB, CCK, CCNF, CD69, CDKN1C, CEACAM6, CES1, CFB, CGA, CLIC3, CLNS1A, CLSTN2, CMAS, COMT, COPS5, CP, CPB1, CRABP2, CREG1, CRIP1, CRISP3, CTNNAL1,
CTSO, CX3CR1, CXCL6, CYB5A, CYC1, CYP17A1, DENND2D, DEPTOR, DHCR24, DHRS2, DNM1L, E2F2, EIF1AY, EIF3H, ELOC, EML3, ENAH, EPHX1, ERG, ESRP1, EXT1, FAM162A, FBP1, FCN3, FGF13,
FGFBP1, FGFR3, FGG, FMOD, FRY, FUT1, FXYD3, GATA2, GATM, GNAS, GRAMD4, GRB7, GRPEL1, GSAP, GSTA1, GSTA4, GTF3A, HACD3, HBB, HBD, HDGF, HP, HPRT1, HS3ST1, HSD11B1,
HSD17B12, HSPA4L, HSPB8, ID2, IFRD2, IGFBP4, IMPA2, IRAK1, IRF8, KCNS3, KPNA1, KRT18, KRT19, KRT23, KRT8, LACTB2, LAMP5, LAT2, LBP, LEF1, LY6E, LYN, LYPD3, LYZ, MAMLD1,
MAP4K1, MAP7, MCM4, MDK, ME2, MKNK1, MORC4, MOXD1, MPPED2, MPZL2, MRPL13, MTDH, MTERF3, MYB, MYBL1, NDNF, NDRG1, NFATC4, NKX3-1, NME4, NOTCH2NLA, NPIPB3, NPY1R, NRCAM, OXR1,
PAK1, PAWR, PBX3, PDHX, PITX1, PLA2G2A, PON3, PPM1H, PPP1R13B, PRPS2, PRR13, PSAT1, PTDSS1, PTGIS, PWP1, PYCARD, RAB11FIP1, RAD21, RAD23A, RAPGEF5, RBP1, REEP1, RFX5, RGN, RHOD,
RIDA, RNASE1, RNH1, RORA, RPS4Y1, S100A14, S100P, SCAF4, SCGB1A1, SCGB2A1, SCUBE2, SERPINA5, SERPINA6, SFTPA2, SFTPB, SH3YL1, SHB, SHMT1, SLBP, SLC25A13, SLC25A32, SLC2A10, SLC7A5, SLPI, SPINT1,
SPINT2, SPR, SRSF1, STAR, STAT6, STAU2, STK26, STK3, SULF1, SUPV3L1, SUSD4, SYNGR2, SYPL1, TCEA1, TCEAL2, TCF21, TFPI2, TGFBR3, TGM2, THAP11, TMEM70, TMPRSS11E, TNFRSF11B, TPD52, TPD52L1,
TPM4, TRAM1, TRIM29, TRPS1, TSPAN13, TSPAN6, TSPAN8, UBP1, UCHL1, UGCG, UNG, UQCRB, VCAM1, VLDLR, WASL, WFDC2, WWP1, XPO7, XPOT, YWHAE, ZFAND1, ZMYM2, ZNF185
